Organism: Mus musculus (genes given as human orthologs)
Source: ChEA3 benchmark signatures
Content: genes that go up after a single transcription factor is knocked out, knocked down or overexpressed (GEO study)

Genes (240):
ABCB4 ABHD14B ACBD6 ACKR1 ACSL3 ADCY2 ADRB1 AHCYL2 AMFR AMPD2 ANTXR2 APEX1 APLP1 ARHGDIB ARR3 ATP6AP1 B2M BACH2 BCAP29 BIRC5 BMP15 BUB1B C1QB CABP5 CACNA1H
CADM3 CADPS2 CALM1 CALU CAMK2B CAMK2N2 CASP7 CCDC136 CCKBR CDK17 CELF3 CEP170B CHGB CIAO2A CKB CLCA3P CLIC4 CLTB CLU CNGB3 CNN3 COL4A5 CPLX3 CROT CRP
CRYBG3 CTNNAL1 CTSS CUEDC1 DENND2A DUSP16 DUSP6 ECE1 EEF1A1 EGR1 EHD4 ELK3 ELOVL2 ELOVL5 ELOVL6 EN2 EPHA10 ERICH6 ERMAP EYA1 F2R FABP7 FKBP9 FLNA FMN1
FMNL2 FOS GABARAP GABARAPL1 GALNT13 GDPD3 GEM GLO1 GNAT2 GNB3 GNGT2 GPAT3 GPR155 GSDME GUK1 GULOP GZMM H2BC21 HARBI1 HARS2 HEXB HIGD2A HMGB3 HMGN3 HMGN5
HOPX HSP90AB1 HSP90B1 HSPA5 HSPA8 HSPB6 HSPH1 IGSF3 IL18 ITGB8 JAM3 JUN KCNAB1 KCNE2 KCTD15 KLF10 KLHL4 KLHL42 KRT222 LDLRAD3 LRP11 MANEA MAP6 MAPK4 MARCKSL1
MB21D2 MBTPS2 ME1 MEGF9 MIMS2 MKI67 MOGAT1 MORC4 MOXD1 MPPE1 MYB MYLK MYOCD NEDD4 NEGR1 NOTCH2 NR4A1 NRCAM NUDT12 OLFM1 OPN1MW OPN1SW OSGEP OTOP3 OTUD7A
P3H3 P4HB PALS2 PAQR3 PARD6B PBK PCDH15 PCDHA2 PDE6C PDE6H PIGP PKIA PLPP5 PNP PPFIA2 PRDM1 PRDX2 PRICKLE2 PRMT8 PRTG PSIP1 PTPRG PYGM RAB33B RASA2
RERG RGL3 RHOQ RIIAD1 RSPO2 RTKN2 RTN1 RTN4RL1 SCG3 SCRN1 SELENOP SINHCAF SIX6 SLC17A7 SLC24A2 SLC25A13 SLC35G1 SLC36A4 SLC38A1 SLC49A4 SLC8A3 SMIM14 SMIM20 SMPDL3A SOCS3
SORD SPEG SPHKAP SPRED1 SPTB SPTSSA ST3GAL3 ST3GAL5 STK24 STRIP2 SV2B SVIP TAFA3 TCTA TEX26 THSD7A TLE3 TMEM123 TMEM176B TMEM26 TMSB10 TRHDE TRIM68 TRIO TSPAN3
TTR TTYH2 TUBB2B TUFT1 UBE2E1 UBE2Q2 USP46 VAMP4 WSCD2 WWC1 YPEL4 ZDBF2 ZDHHC14 ZIC1 ZIK1

Experiment: NRL DEFICIENCY MOUSE GSE4051 CREEDSID GENE 266 UP
